Organism: Homo sapiens
Source: Enrichr library LINCS L1000 Chem Pert
Set type: genes differentially expressed after treatment with a drug or compound
Resource: https://clue.io/

Up-regulated or higher (105):
AAK1 ACBD3 AFF1 AGPAT5 AKAP13 AKT3 ALDH4A1 AMOT ANGPTL8 ANK1 APOBEC3A APOE ARID4B ARL4A ARPP19 BTD BTF3P11 C21orf91 CA3 CAPZA2 CAST CBLB CBLL1 CCDC177 CCDC25
CCNC CD84 CDH6 CEP164 CHML CHRNA2 CMAS CYP1A2 CYP2E1 DCAF11 DCLK1 DDB2 DGCR6L DICER1 DKC1 DST DTL EI24 ELAVL2 ELK1 ELOVL6 EMG1 ENC1 FAH FAM163A
FBLN1 FBXO24 FBXO9 FLT1 GNL3L GOLGA1 GPHN H2AC11 HFE HHEX HIGD2A HLA-F-AS1 HMGXB4 HSPH1 HTR2C HTR3A HUS1 IFT122 IFT74 IFT81 IGHM IGSF3 IMPDH1 IRS4 ITCH
ITGB2 KCND2 MAPRE3 MPC2 MTHFD2 NAV2 NPAS1 NR0B1 NR0B2 NR1H2 NR3C1 NREP NSUN5 NUP214 P2RY13 PPP1R17 PPP4C PSME3IP1 PTPN12 RTN3 SNTB2 SPAG7 STXBP1 SUGCT TAFAZZIN
TATDN2 TAX1BP1 TMED10 TRAPPC3 YIPF1

Down-regulated or lower (229):
ABCA5, ABCA6, ABHD2, ACOT13, ACRV1, ACSBG1, ACYP2, ADAM22, ADAM23, ADAMTS7, ADAR, AGL, AICDA, AKR1C1, AKT1, ALG12, ALOX12, ALOX12B, ALX3, AMACR, AMDHD2, AMFR, ANKRA2, ANO10, AP4S1,
APAF1, APPBP2, AQP1, ARAP3, ARHGAP22, ARHGAP25, ARHGAP26, ARHGEF2, ARHGEF40, ARL1, ARMC8, ARSB, ASB1, ASNS, ASTN1, ATG12, ATP2C1, ATP5MC2, ATP6AP2, ATP6V0A1, ATP8B4, ATXN2L, BCLAF1, BET1, BGN,
BHLHE40, BOP1, BTBD1, C10orf95, CA4, CALU, CARMIL1, CCDC144A, CCL5, CCR9, CD6, CD86, CDC14A, CDC16, CDC40, CDH18, CDK17, CDK2, CDKL5, CDKN2D, CENPA, CENPS, CEP135, CEP97, CGGBP1,
CHKA, CHMP1B, CHN2, CHRNG, CLDN7, CLDN9, CLIP2, CNOT4, CNPY2, COL18A1, COL4A6, COL5A1, CROCCP3, CTNNAL1, CYP2D6, CYP3A43, CYP3A7, DAXX, DCAKD, DCUN1D4, DDR1, DEGS1, DHX34, DICER1, DLD,
DLEC1, DLX4, DNAJC9, DNPH1, DOCK5, DPY19L2P2, EGFR, EHMT1, EIF4E2, EIF4EBP1, ELMO1, EPB41L1, EPHA3, EPM2AIP1, EPN1, EPS8, ERAP1, ESS2, F11R, FAM149A, FAM149B1, FAM153A, FDFT1, FERMT2, FGF18,
FGFR1, FKBP15, FMO2, FOLH1, FOXG1, FOXO3, FRAT1, FRAT2, FUBP1, FXYD3, FXYD5, GABPB1, GABRG2, GABRR2, GARNL3, GATA3, GFER, GFI1B, GFPT2, GFRA3, GK, GMIP, GMPR2, GNA11, GNAS,
GNPDA1, GORASP2, GPD2, GPLD1, GPX7, GRM5, GRM8, GTF2A1, GTF3C2, GUCA2B, GUCY1A2, GYG2, H2AC8, H2AZ2, H2BC9, HCN2, HDAC6, HFE, HIP1R, HLA-DMA, IL1B, IL4R, ITGB3, ITIH3, JMJD6,
KCNN2, KHDC4, KIF14, LAGE3, LAMA3, LDHC, LINC01565, MBTPS1, MSH6, MYL9, NALF1, NDUFS3, NENF, NPBWR2, NPRL2, NPRL3, NR2F6, NRXN2, NTRK2, PCM1, PEBP1, PLEKHH3, PLS1, PMP22, PMPCA,
PNLIPRP2, POU4F2, POU4F3, PPWD1, PRUNE1, PSME2, PSMG1, PTK2, PTPN1, PTPN21, PTPRC, RAB11FIP2, RNH1, RPL23AP7, RUVBL1, SACK1E, SH3BP5, SKIC2, SMC4, SOX11, ST3GAL6, STAT5B, TIMM17B, TRAM2, TWF2,
UBE2C, WASF3, ZNF443, ZNF862

Gene set: CPC005 A375 24H-geldanamycin-10.0
